Gene set: BRD-K53972329_ruxolitinib_SKBR3_24_h_10_um
Species: Homo sapiens
Database: Harmonizome dataset LINCS L1000 CMAP Signatures of Differentially Expressed Genes for Small Molecules
Set type: small molecule perturbation
Association: gene-small molecule associations by differential expression of gene following small molecule perturbation
Measurement: gene expression by L1000 assay

Increased expression (31):
- 1060P11.3
- ADAM10 (ADAM metallopeptidase domain 10)
- AKR1C1 (aldo-keto reductase family 1 member C1)
- AKR1C2 (aldo-keto reductase family 1 member C2)
- ALDH1A2 (aldehyde dehydrogenase 1 family member A2)
- CAMK2N1 (calcium/calmodulin dependent protein kinase II inhibitor 1)
- CIAO3 (cytosolic iron-sulfur assembly component 3)
- CLIC5 (CLIC family member 5)
- CTSZ (cathepsin Z)
- CXCL10 (C-X-C motif chemokine ligand 10)
- CYP1B1 (cytochrome P450 family 1 subfamily B member 1)
- FAM171A1 (family with sequence similarity 171 member A1)
- GLRX (glutaredoxin)
- H2AC6 (H2A clustered histone 6)
- HSP90B1 (heat shock protein 90 beta family member 1)
- IL13RA1 (interleukin 13 receptor subunit alpha 1)
- KRT81 (keratin 81)
- LAMP3 (lysosome associated membrane protein 3)
- MTUS1 (microtubule associated scaffold protein 1)
- PRAME (PRAME nuclear receptor transcriptional regulator)
- RIN2 (Ras and Rab interactor 2)
- S100A9 (S100 calcium binding protein A9)
- S100P (S100 calcium binding protein P)
- SCARB2 (scavenger receptor class B member 2)
- SCGB1D2 (secretoglobin family 1D member 2)
- SCGB2A2 (secretoglobin family 2A member 2)
- SLC5A6 (solute carrier family 5 member 6)
- SLC7A7 (solute carrier family 7 member 7)
- SRD5A1 (steroid 5 alpha-reductase 1)
- TOX3 (TOX high mobility group box family member 3)
- XIST (X inactive specific transcript)

Decreased expression (28):
- HSPB1 (heat shock protein family B (small) member 1)
- FKBP11 (FKBP prolyl isomerase 11)
- GSTM3 (glutathione S-transferase mu 3)
- CIRBP (cold inducible RNA binding protein)
- RUNX3 (RUNX family transcription factor 3)
- IGFBP7 (insulin like growth factor binding protein 7)
- PLK2 (polo like kinase 2)
- TPM1 (tropomyosin 1)
- RPS4Y1 (ribosomal protein S4 Y-linked 1)
- PRDX2 (peroxiredoxin 2)
- PTTG1 (PTTG1 regulator of sister chromatid separation, securin)
- DDX3Y (DEAD-box helicase 3 Y-linked)
- CXCL8 (C-X-C motif chemokine ligand 8)
- HEBP1 (heme binding protein 1)
- HSPA1A (heat shock protein family A (Hsp70) member 1A)
- SERPINE1 (serpin family E member 1)
- PCLAF (PCNA clamp associated factor)
- SEL1L3 (SEL1L family member 3)
- EIF1AY (eukaryotic translation initiation factor 1A Y-linked)
- MET (MET proto-oncogene, receptor tyrosine kinase)
- PHLDA2 (pleckstrin homology like domain family A member 2)
- CSRP2 (cysteine and glycine rich protein 2)
- TSPAN13 (tetraspanin 13)
- TLE2 (TLE family member 2, transcriptional corepressor)
- FABP5 (fatty acid binding protein 5)
- RBP1 (retinol binding protein 1)
- CXCR4 (C-X-C motif chemokine receptor 4)
- TCN1 (transcobalamin 1)
